Set: CPC009 A549 6H-BRD-K42499654-10.0
Species: Homo sapiens
Database: Enrichr library LINCS L1000 Chem Pert
Set type: genes differentially expressed after treatment with a drug or compound
Resource: https://clue.io/

Up-regulated or higher (51):
- AKAP13 (A-kinase anchoring protein 13)
- CNOT4 (CCR4-NOT transcription complex subunit 4)
- NPM1 (nucleophosmin 1)
- ADH5 (alcohol dehydrogenase 5 (class III), chi polypeptide)
- PTK2B (protein tyrosine kinase 2 beta)
- OGFRL1 (opioid growth factor receptor like 1)
- ELOVL6 (ELOVL fatty acid elongase 6)
- STK38 (serine/threonine kinase 38)
- AMZ2 (archaelysin family metallopeptidase 2)
- ASIC3 (acid sensing ion channel subunit 3)
- MAPRE3 (microtubule associated protein RP/EB family member 3)
- ZNF586 (zinc finger protein 586)
- CCDC25 (coiled-coil domain containing 25)
- IFNA2 (interferon alpha 2)
- KLHL26 (kelch like family member 26)
- IGHM (immunoglobulin heavy constant mu)
- ARID1A (AT-rich interaction domain 1A)
- TAF1D (TATA-box binding protein associated factor, RNA polymerase I subunit D)
- SLC25A4 (solute carrier family 25 member 4)
- ARHGEF18 (Rho/Rac guanine nucleotide exchange factor 18)
- HSP90B1 (heat shock protein 90 beta family member 1)
- KANSL2 (KAT8 regulatory NSL complex subunit 2)
- USP22 (ubiquitin specific peptidase 22)
- ZNF329 (zinc finger protein 329)
- ACTL7A (actin like 7A)
- KCNMA1 (potassium calcium-activated channel subfamily M alpha 1)
- OLFML2B (olfactomedin like 2B)
- LSM14A (LSM14A mRNA processing body assembly factor)
- ANKRA2 (ankyrin repeat family A member 2)
- HSPH1 (heat shock protein family H (Hsp110) member 1)
- COPS8 (COP9 signalosome subunit 8)
- DTL (denticleless E3 ubiquitin protein ligase adapter)
- AP1S1 (adaptor related protein complex 1 subunit sigma 1)
- IL13RA1 (interleukin 13 receptor subunit alpha 1)
- UTP25 (UTP25 small subunit processome component)
- ABR (ABR activator of RhoGEF and GTPase)
- COPS7B (COP9 signalosome subunit 7B)
- ADAM20 (ADAM metallopeptidase domain 20)
- BNIP3 (BCL2 interacting protein 3)
- ARHGAP12 (Rho GTPase activating protein 12)
- KDM4A (lysine demethylase 4A)
- ATP6V0E1 (ATPase H+ transporting V0 subunit e1)
- NPY (neuropeptide Y)
- MELK (maternal embryonic leucine zipper kinase)
- NRG1 (neuregulin 1)
- CDV3 (CDV3 homolog)
- FRMPD4 (FERM and PDZ domain containing 4)
- CYP2A6 (cytochrome P450 family 2 subfamily A member 6)
- DICER1 (dicer 1, ribonuclease III)
- CASP10 (caspase 10)
- ATXN10 (ataxin 10)

Down-regulated or lower (25):
GRM5, EED, HFE, EMC8, PTN, CR2, HNRNPH2, BCAT1, ITCH, FBP2, CACNA1I, PDGFRA, DEPDC5, DRAM1, COL19A1, HCN2, ZNF10, CSF2RA, CLPP, ME2, COX5A, CSGALNACT2, ALDH18A1, AMN, ATP6V0C
